CA1 Overexpressed Genes Compared To CA3 Newrzella PMID17937787
Homo sapiens, Enrichr library HDSigDB Human 2021

Study: PMID:17937787
Set type: gene signatures collected for Huntington's disease research
Resource: https://www.hdinhd.org/

Genes (451):
ABHD14A, ABHD17C, ACAP1, ACP5, ADCY1, ADCY6, ADCY8, ADGRL2, ADGRL3, ADRA2A, AKR1C1, AKR1C2, AKR1C3, AKR1C4, AKT1, ALAS2, ALDH2, ALOXE3, AMZ1, ANK1, ANKRD33B, ANTXRL, APOL1, APOL2, APOL3,
APOL4, ARF3, ARG2, ARHGAP12, ARHGAP6, ARHGEF28, ARHGEF3, ART3, ASAP2, ASIC2, ATOH1, AWAT2, B3GNT8, B9D2, BAG3, BAIAP3, BCKDHB, BCL11B, BCO2, BCR, BEND5, BEX4, BHLHE40, BTG3, C1QL3,
C1QTNF2, CACNA1G, CADM1, CADPS2, CALB1, CALHM2, CALN1, CASS4, CBFA2T3, CCDC120, CCDC88C, CCN3, CCND1, CD34, CDC14B, CDC14C, CDC25B, CDC42EP3, CDC6, CDH22, CDH7, CDIN1, CDK18, CDKL3, CDS1,
CEP83, CFAP45, CHD3, CHRNA5, CHST8, CHSY3, CLBA1, CLCN1, CLCN2, CLDN23, CLEC11A, CNIH3, COLGALT2, COTL1, COX6A2, CPNE8, CRACDL, CRHR2, CRIM1, CRIP2, CRYL1, CSGALNACT1, CTDSP1, CTNND2, CTXND1,
CYP11A1, CYP2D6, CYP2D7, CYP2S1, CYP4B1, CYRIA, CYRIB, DAPK1, DBP, DCAF17, DCAF7, DCLK1, DCN, DHX35, DIAPH2, DLL1, DMRT2, DMRTC1, DMRTC1B, DNAH9, DOC2B, DOCK11, DPP10, DRAP1, DTX1,
DUSP26, DUSP8, EFHD2, EFNA5, EGFL6, EHBP1L1, EMC2, EML1, EMSY, ENAH, EPHX2, EPOP, ETV1, EXT1, FABP3, FAM110B, FAM161B, FAM168A, FAM171B, FAM81A, FAT1, FBRSL1, FEZF2, FIBCD1, FNDC4,
FOXA1, FOXP1, FUCA1, GAA, GABRA1, GABRA3, GABRB2, GALNT9, GALNTL6, GAP43, GARNL3, GBA2, GFPT2, GLT8D2, GMPR, GNAZ, GPSM1, GRHL1, GRK3, GRP, GULP1, HBA1, HBA2, HCN1, HCRTR2,
HERC4, HMGB3, HOMER2, HRH3, HRK, HS3ST1, HS3ST2, HUNK, IFT122, IGBP1, IGBP1C, IGFBP6, IKBIP, ILDR2, IMPACT, INAFM2, INHBB, ITPKA, ITPR1, JCAD, KAZN, KCND2, KCNIP3, KCNJ9, KCNN2,
KCNS3, KCNT1, KCTD15, KCTD8, KIAA1958, KIT, KL, KLHL10, KLHL13, KLHL14, KPNA6, KRT1, KTN1, LAPTM5, LARGE1, LCK, LCORL, LDB2, LDHB, LEFTY1, LEFTY2, LGR5, LIN54, LIN7A, LRIG1,
LRRC59, LRRTM2, LTBP3, LY6G6E, LYPD1, MAFK, MAL2, MAN1A1, MAN1C1, MAN2B1, MAP4, MAPK4, MAST2, MATN2, MEIG1, MEIS2, MGST3, MIMS2, MLIP, MMP14, MPPED1, MTCL1, MXD1, MYH7, MYLIP,
MYO1E, MYOM3, NADK, NAT14, NCKAP5, NDRG1, NDST4, NECAB2, NEK4, NEUROG2, NGEF, NIM1K, NLGN3, NPHP1, NPR3, NR2C2, NR4A1, NTM, NTNG1, OCIAD2, OPN3, ORAI3, PALM2AKAP2, PAMR1, PARM1,
PBX3, PBX4, PC, PCBP4, PCDH17, PCP4L1, PDE1A, PDE2A, PDE9A, PDGFC, PENK, PEX14, PGAM2, PIP5K1B, PLCL2, PLCZ1, PLEKHA6, PLK2, PLPP6, PLSCR4, PLXDC1, PMEPA1, PNMA1, POLE4, POLR2M,
POR, POU3F1, POU6F1, PPP1R1B, PPP2R2B, PRDX3, PRELP, PRIMPOL, PRLR, PROKR2, PTK2, PTPN23, PTPRD, PTPRF, PTPRG, PWWP4, RAB11FIP3, RAB38, RAMP1, RAPGEF5, RASAL1, RASL11B, RBMS1, RBP4, RELN,
RESP18, RGS14, RHBDL3, RHOQ, RHOU, RICTOR, RIF1, RMI1, RND1, RPA1, RPRM, RPS23, RPS29, RPS8, RRAGD, RSPH9, RSPO3, RSRC1, RUFY1, RXRG, S100A10, SALL2, SBF2, SBK1, SDC2,
SDR39U1, SEL1L3, SELENON, SELPLG, SEPTIN9, SERINC2, SERPINA3, SEZ6, SGCZ, SH2D5, SH3BP4, SIK3, SKI, SLC16A1, SLC16A14, SLC16A6, SLC1A1, SLC24A3, SLC35F1, SLC38A3, SLC4A10, SLC4A8, SLC5A5, SLC8A1, SLITRK6,
SMAD3, SMARCAL1, SNPH, SNX27, SORCS3, SORL1, SOWAHA, SPATS2L, SPG7, SPINK8, SPON1, SPRED1, SRF, SST, ST8SIA4, STK38, STRN3, SULF1, SYCE2, SYNPO2, SYT17, TACC1, TAL1, TCTN2, TENM3,
TGFB1I1, THUMPD2, TMEM158, TMEM200A, TMEM263, TMEM44, TMEM64, TMTC1, TNFAIP8, TOX3, TPST2, TRHR, TRIB2, TRIM62, TRIM8, TRIQK, TRMT9B, TRPC3, TRPC4, TSPAN13, TTC7A, TUSC1, TXN2, UPK1B, USP21,
VEGFD, VIP, VSTM2B, VSTM5, VXN, WASHC2A, WASHC2C, WDR17, WDSUB1, WFS1, WIZ, WLS, WWC1, XKR6, ZCCHC12, ZCCHC18, ZDHHC1, ZDHHC2, ZFP2, ZFPM1, ZMAT4, ZNF180, ZNF250, ZNF358, ZNF710,
ZRANB3
